# 7min_cross-link_ZAP-70_null vs reconstituted_Jurkat (Human) [19605366]

Organism: Homo sapiens
Source: Harmonizome dataset SILAC Phosphoproteomics Signatures of Differentially Phosphorylated Proteins for Gene Perturbations
Set type: gene perturbation
Association: protein-gene associations by differential phosphorylation of protein following genetic perturbation of cells
Measurement: protein phosphorylation by SILAC

Increased phosphorylation (79):
ACBD6, ACP1, ACTA1, ADA, ADAM9, AHCY, ANXA11, ANXA2, ARHGEF2, ATP1A3, BMF, CALM1, CASKIN2, CCT8, CD247, CD3E, CD7, CD82, CDK5, CGN, CLTC, CYFIP1, DDX3X, DDX49, DOK1,
DYRK1A, DYRK1B, ENO2, ERBIN, FER, FYB1, FYN, GAB2, GDI2, H2BC21, H4C16, HGS, HNRNPU, HSP90AB1, HSPA14, ITSN2, KIRREL1, LAX1, LCK, LDHA, LDHB, LY9, MPZL1, MSL2, PAG1,
PARD3, PECAM1, PGM1, PHLDB3, PI4KA, PIK3AP1, PKM, PKP4, PLCG1, PRP4K, PTPN11, PTPRA, R3HCC1L, RAN, RAPGEF2, SDCBP, SIT1, SKAP1, SNRNP70, STAM2, TMIGD2, TRIM25, TSG101, TUBA4A, TXNRD1,
UBASH3B, WDR1, ZDHHC17, ZNF404

Decreased phosphorylation (18):
DOK2, PLCG2, LAT, EEF1A1, EIF3M, ACTR10, CD84, BDH1, CD5, CD3G, ZAP70, SLAMF6, CD3D, ITK, EPHA3, WAS, G6PD, PIK3CB

Study: PMID:19605366
